Organism: Homo sapiens
Source: Harmonizome dataset Tahoe Therapeutics Tahoe 100M Perturbation Atlas
Set type: drug perturbation
Association: gene-drug perturbation associations by differential expression of gene following drug perturbation
Measurement: gene expression by RNA-seq

Increased expression (100):
STC1 FN1 INHBA CD44 COL6A3 HMGA2 MMP1 PITPNC1 EMP1 MAP4K4 ITGA2 AKAP12 ITGB1 EXT1 ANKRD28 PABPC1 MYO10 PLOD2 PALM2AKAP2 PHLDA1 AHNAK NAV1 HIPK2 ERRFI1 EEF2
LOXL2 LIMS1 SMAD3 EGR1 TM4SF1 DCBLD2 SIPA1L1 ANTXR2 ELL2 NR3C1 RFX8 TFPI MAML2 LTBP1 LAMC1 WNT5A ATP2B1 GREM1 COL4A2 ZBTB38 GAPDH TMSB4X NUMB OSMR RUNX1
SPAG9 LOX PDE3A EGFR PDE8A CD59 EIF1 SASH1 FBN1 COL6A2 PLPP3 CLIP2 SGIP1 MDM2 ANO6 NOTCH2 IL6ST GLIS3 JARID2 HSP90AB1 PHC2 FRMD6 MACF1 SSH1 SEPTIN9
VEGFA NDRG1 STARD13 ETV3 FOXP1 CEMIP HIF1A EIF4G2 SOD2 VIM EPAS1 H1-0 ARHGAP22 ITPRID2 PALLD COL4A1 WWTR1 SPRED2 YWHAZ YBX3 CXCL8 SYNJ2 NFKBIZ MICAL2 CTSB

Decreased expression (100):
- COL1A1 (collagen type I alpha 1 chain)
- TIMP1 (TIMP metallopeptidase inhibitor 1)
- SPARC (secreted protein acidic and cysteine rich)
- TMSB10 (thymosin beta 10)
- PRKG1 (protein kinase cGMP-dependent 1)
- HSP90B1 (heat shock protein 90 beta family member 1)
- TGFBI (transforming growth factor beta induced)
- OXR1 (oxidation resistance 1)
- COL6A1 (collagen type VI alpha 1 chain)
- RPL37A (ribosomal protein L37a)
- SERPINE1 (serpin family E member 1)
- WSB1 (WD repeat and SOCS box containing 1)
- ACTG1 (actin gamma 1)
- GBE1 (1,4-alpha-glucan branching enzyme 1)
- ADGRB3 (adhesion G protein-coupled receptor B3)
- RPS12 (ribosomal protein S12)
- RPS6 (ribosomal protein S6)
- RPS3 (ribosomal protein S3)
- HLA-B (major histocompatibility complex, class I, B)
- FRMPD4 (FERM and PDZ domain containing 4)
- GOLGA4 (golgin A4)
- MMP12 (matrix metallopeptidase 12)
- HSPA5 (heat shock protein family A (Hsp70) member 5)
- ABI3BP (ABI family member 3 binding protein)
- MMAB (metabolism of cobalamin associated B)
- ENO2 (enolase 2)
- ITPR1 (inositol 1,4,5-trisphosphate receptor type 1)
- INTS6 (integrator complex subunit 6)
- POTEF (POTE ankyrin domain family member F)
- TMEM165 (transmembrane protein 165)
- RPS8 (ribosomal protein S8)
- RPS29 (ribosomal protein S29)
- RPL31 (ribosomal protein L31)
- ROBO2 (roundabout guidance receptor 2)
- COL5A1 (collagen type V alpha 1 chain)
- COL1A2 (collagen type I alpha 2 chain)
- RPL38 (ribosomal protein L38)
- TIMP2 (TIMP metallopeptidase inhibitor 2)
- ASCC3 (activating signal cointegrator 1 complex subunit 3)
- TTC3 (tetratricopeptide repeat domain 3)
- TPT1 (tumor protein, translationally-controlled 1)
- ABCA1 (ATP binding cassette subfamily A member 1)
- PAPPA (pappalysin 1)
- RPS17 (ribosomal protein S17)
- IARS1 (isoleucyl-tRNA synthetase 1)
- RPS23 (ribosomal protein S23)
- REV3L (REV3 like, DNA directed polymerase zeta catalytic subunit)
- UBE2E2 (ubiquitin conjugating enzyme E2 E2)
- CALD1 (caldesmon 1)
- RPS19 (ribosomal protein S19)
- OGA (O-GlcNAcase)
- SEL1L (SEL1L adaptor subunit of SYVN1 ubiquitin ligase)
- RPL11 (ribosomal protein L11)
- RPS27A (ribosomal protein S27a)
- RPL28 (ribosomal protein L28)
- RPLP1 (ribosomal protein lateral stalk subunit P1)
- HERC4 (HECT and RLD domain containing E3 ubiquitin protein ligase 4)
- HNRNPH1 (heterogeneous nuclear ribonucleoprotein H1)
- RPL34 (ribosomal protein L34)
- FNIP1 (folliculin interacting protein 1)
- SLC8A1 (solute carrier family 8 member A1)
- TRIO (trio Rho guanine nucleotide exchange factor)
- RPS13 (ribosomal protein S13)
- HELZ (helicase with zinc finger)
- PRELID2 (PRELI domain containing 2)
- ITGA1 (integrin subunit alpha 1)
- ZCCHC7 (zinc finger CCHC-type containing 7)
- ERO1A (endoplasmic reticulum oxidoreductase 1 alpha)
- RPL9 (ribosomal protein L9)
- MYOF (myoferlin)
- SEC24D (SEC24 homolog D, COPII component)
- RPL19 (ribosomal protein L19)
- ANK2 (ankyrin 2)
- ADAMTS6 (ADAM metallopeptidase with thrombospondin type 1 motif 6)
- ANO10 (anoctamin 10)
- NAV2 (neuron navigator 2)
- RPL13A (ribosomal protein L13a)
- RPL35 (ribosomal protein L35)
- AKAP9 (A-kinase anchoring protein 9)
- RAD51B (RAD51 paralog B)
- DST (dystonin)
- DSCAM (DS cell adhesion molecule)
- PCDH9 (protocadherin 9)
- KCNMA1 (potassium calcium-activated channel subfamily M alpha 1)
- HSPB6 (heat shock protein family B (small) member 6)
- MAGI2 (membrane associated guanylate kinase, WW and PDZ domain containing 2)
- ZNF638 (zinc finger protein 638)
- LIMCH1 (LIM and calponin homology domains 1)
- RPS11 (ribosomal protein S11)
- THSD4 (thrombospondin type 1 domain containing 4)
- RPLP2 (ribosomal protein lateral stalk subunit P2)
- MRPS6 (mitochondrial ribosomal protein S6)
- RNF150 (ring finger protein 150)
- RPL26 (ribosomal protein L26)
- PTMA (prothymosin alpha)
- NAP1L1 (nucleosome assembly protein 1 like 1)
- GOLGB1 (golgin B1)
- SEPTIN11 (septin 11)
- S100A9 (S100 calcium binding protein A9)
- SPDYA (speedy/RINGO cell cycle regulator family member A)

Gene set: Minodronic acid_hTERT-HPNE
Minodronic acid perturbation in hTERT-HPNE cell line (Tahoe Therapeutics)
